Organism: Homo sapiens
Source: Harmonizome dataset NIBR DRUG-seq U2OS MoA Box Gene Expression Profiles
Set type: drug perturbation
Association: gene-drug perturbation associations by differential expression of gene following drug perturbation
Measurement: gene expression by RNA-seq

Increased expression (2):
- RRP9 (ribosomal RNA processing 9, U3 small nucleolar RNA binding protein)
- NDUFS8 (NADH:ubiquinone oxidoreductase core subunit S8)

Decreased expression (3):
HNRNPH2 SERPINE2 KCNIP3

Gene list: CC-15-TX17_0.1uM
Dose=0.1uM, Mecamylamine, Nicotinic Receptor Antagonists targeting CHRNA2, CHRNA3, CHRNA5, CHRNB4, CHRNB3, CHRNA6, CHRNA1, CHRNB1, CHRND, CHRNE, CHRNG, CHRNA9, CHRNA10 (Novartis, 4032)
Link: https://pubchem.ncbi.nlm.nih.gov/compound/4032
